Organism: Homo sapiens
Source: Harmonizome dataset NIBR DRUG-seq U2OS MoA Box Gene Expression Profiles
Set type: drug perturbation
Association: gene-drug perturbation associations by differential expression of gene following drug perturbation
Measurement: gene expression by RNA-seq

Increased expression (7):
FTL, PPP1R14B, MT1E, TNFRSF12A, B4GALT2, PFN1, AURKAIP1

Decreased expression (4):
TMSB4X, MAGED1, TPM1, NPC2

Set: CB-80-CK24_1uM
Dose=1uM, F1174-1718 (Novartis, 704116)
Link: https://pubchem.ncbi.nlm.nih.gov/compound/704116
